Adapalene
Homo sapiens, Enrichr library LINCS L1000 Chem Pert Consensus Sigs

Set type: genes differentially expressed after treatment with a drug or compound
Resource: https://maayanlab.cloud/sigcom-lincs/#/Download

Up-regulated or higher (246):
ABCA8, ABLIM1, ACTA2, ADGRG6, ADH1B, ADIRF, AGA, AHR, AKAP12, AKR1B1, AKR1B10, ALOX5AP, ANK3, ANXA1, ANXA10, AQP3, ARHGAP32, ATF3, BBX, BHLHE41, BMP2, BMP4, BMP7, BRIP1, BST2,
BTG1, C2CD5, CA2, CALML3, CAMK2N1, CAPN3, CASP7, CAV1, CD52, CD69, CDKN1A, CEACAM1, CFD, CFDP1, CHRDL1, CHST15, CLEC2B, COCH, COG7, CRABP1, CREB1, CRELD2, CRYBG1, CSRP1, CSTA,
CTSK, CXCL12, CXCL14, CXCR4, CYB5A, CYBA, CYP4B1, DBI, DDIT3, DDIT4, DDX21, DDX60, DEFB1, DHRS2, DIAPH2, DTL, DTX4, DUSP6, EIF4EBP1, EPHA2, ERLIN2, F2RL1, FABP4, FAM111A, FBP1,
FBXO11, FERMT1, FEZ1, FMO1, FMO2, FN1, FOXJ3, FXYD3, G0S2, GALNT6, GATM, GDF15, GLDC, GOLGA8H, GPM6B, GPX2, GPX3, GRN, HAL, HBEGF, HERC5, HEXB, HEY1, HILPDA, HK2,
HOMER1, HOXA5, HPGD, HSD17B2, ICAM3, ID1, IER5, IFI27, IFI35, IFI44, IFI44L, IFI6, IFIH1, IFIT1, IFIT3, IFIT5, IGFBP4, IL1RN, INAVA, IRF1, ISG15, ISG20, ITGAE, IVL, JCHAIN,
KAZN, KCNJ15, KIF14, KLF4, KRT10, KRT13, KRT14, KRT23, KRT5, KRT6A, KYNU, LAMP5, LGALS3BP, LPL, LTA4H, LY6D, LYPD3, MAST4, MATN2, MLPH, MME, MPZL2, MREG, MSANTD2, MSRA,
MUC5AC, MX1, MX2, NEBL, NFKBIE, NMI, NRIP1, NSG1, NT5C2, OAS1, OAS2, OAS3, OASL, OLFML2A, OPN3, PAPSS2, PBX3, PCTP, PDGFRL, PEG3, PHLDA1, PI3, PIK3C2B, PLAC8, PLAT,
PLK2, PLP1, PLPBP, PMAIP1, POLA1, PPARG, PPP1R3C, PRPF4, PSMD4, PSME1, PTGER4, PTN, RAB11FIP1, RAB25, RAB29, RAPGEF2, RGS2, RGS5, RNF128, RRAGD, S100A7, S100A8, S100A9, S100P, SCGB2A2,
SCPEP1, SCUBE2, SCYL3, SDC1, SELE, SERPINB2, SH3YL1, SIK1, SKAP2, SLC2A10, SLC6A14, SLPI, SMAD3, SORBS1, SORL1, SOX10, SP110, SP140L, SPATS2L, SPINK1, SPINK5, SPP1, SPRR1A, SPRR1B, SPRR3,
STAP2, TAF1A, TCN1, TGFA, THBD, TMEM45A, TMX4, TOR1A, TP63, TRIM22, TUFT1, TYRP1, UPP1, USP6NL, VAMP8, VAT1, VLDLR, VNN1, VPREB1, VWF, XBP1

Down-regulated or lower (249):
ABCC4, ACSL1, ADI1, AHSG, ALAS2, ANKRD10, ANKRD36, ANPEP, APOA1, APOA2, APOB, APOC3, APOE, ARID1A, AXL, BAD, BTBD3, C1QA, C1S, CALD1, CARMIL1, CBFA2T3, CCL18, CCNB2, CCR7,
CCS, CCT6A, CD151, CD2, CD4, CD44, CD84, CD99, CDC20, CDC34, CDH17, CDR2L, CEMIP, CEP57, CFB, CHGB, CHI3L1, CIAO3, CKB, CLCA1, CLEC7A, CNN3, CNTNAP2, COL5A1, CP,
CPB1, CRLF1, CTNNA2, CXCL13, CYP1B1, DAB2, DBN1, DHCR24, DHCR7, DHDDS, DSP, E2F2, ECI2, ECSIT, EIF3M, ELOVL5, EMP3, EPHB2, F13A1, FABP6, FADS2, FADS3, FAM171A1, FAM8A1, FAP,
FARP1, FBN1, FCER1G, FGA, FGB, FGG, FOLR1, FPGS, FXYD5, FYB1, GAL, GAS6, GLS, GMPR, GNA11, GNAI1, GPSM2, GRIA2, GSPT1, GSTA4, HACD1, HAND1, HEPH, HLA-DQB1, HMG20B,
HMGCS1, HMOX1, HPN, HPSE, IGFBP2, INPP5A, INPPL1, INSIG1, IPO5, IRS2, ITGA2B, ITK, ITPR3, KCND3, KCNK3, KCTD12, KDELR1, KIF20A, KLF1, LBP, LDLRAD4, LEF1, LGR5, LMO4, LRRC15,
LSS, LTBR, LYRM4, MAB21L2, MACROD1, MAGEA12, MAGEA3, MAGEA6, MAN2A1, MAZ, ME1, MFAP5, MICAL2, MLLT3, MMP9, MPP1, MRPL12, MRPL15, MRPS2, MT1E, MT1M, MUC16, MXD4, MXRA5, MXRA7,
MYLK, NEO1, NFATC4, NFKB2, NINJ2, NIPSNAP2, NME4, NMU, NNMT, NPR3, NPTX2, NSMF, NTS, NUMA1, NUPR1, NXN, ODC1, OSBPL10, PAEP, PCCA, PCP4, PCSK1, PCYT2, PDGFC, PDLIM7,
PENK, PF4, PGGHG, PID1, PLCB3, PLEC, PNMA1, POLG2, PPFIA1, PPP1R14B, PRKCQ, PRRX1, PRUNE2, PSRC1, PTMS, PXDC1, PYGL, RAMP1, RBM3, REG1A, REG3A, RGS10, RPS4Y1, RTN3, SCARA3,
SCRG1, SDC2, SDC3, SELENBP1, SELENOP, SERPINE2, SERPINF1, SERPING1, SIRT3, SLC12A7, SLC1A3, SLC25A14, SLC26A2, SLC27A5, SLC7A8, SMAD7, SMTN, SNAP25, SORD, SPOCK1, SPON1, SPON2, SQLE, SRD5A1, SREBF2,
ST6GAL1, ST6GALNAC5, STUB1, TAL1, TBC1D16, TENT4A, TGFB1I1, TGFBI, TLR4, TMEM14B, TMEM158, TNC, TRAPPC3, TRIB2, TRPS1, TSPYL5, TTR, UBE2S, UBXN1, VPS51, VTCN1, WT1, ZBTB18, ZCCHC14
